Organism: Mus musculus
Source: Enrichr library RNAseq Automatic GEO Signatures Mouse
Set type: genes differentially expressed between conditions of a GEO RNA-seq study

Up-regulated or higher (250):
Abl2 Adam8 Adissp Alox5ap Amz1 Ang Antxr2 Anxa1 Anxa3 Anxa4 Ap1g2 Aph1c Arhgap25 Arpc5 Asns Atf3 Atp6v0a1 Atp6v0c Atp6v1a Atp9b B4galt7 Banf1 BC005537 Bcl2 Bcl2a1b
Bcl2l1 Bcl2l11 Bcl6 Bloc1s6 Bltp3b Bnip2 Brms1 C5ar1 CAAA01147332.1 Capg Ccdc86 Ccnd1 Ccr5 Cd28 Cd300a Cd300c2 Cd300lb Cd300ld Cd68 Cd83 Cd84 Cd93 Cdc42se2 Cdca5 Cdk18
Cdkn1a Cep70 Chek2 Ciao2a Clec7a Clic4 Clint1 Clta Cmpk1 Cndp2 Cstb Ctsb Ctsz Cyba Dab2 Ddx51 Ddx56 Dedd Dnmt1 Dnmt3a Dpagt1 Dpep2 Dpp7 Dse Ehd4
Eif4a1 Emilin1 Esyt1 Fabp4 Fam111a Fam20c Fam241a Fars2 Fblim1 Fcgr2b Fgfr1op2 Fkbp2 Flt1 Frmd4b Galc Galnt6 Gba1 Glb1 Glmp Gm10275 Gnpda1 Gpnmb Gpr65 Gsn Haus8
Hip1 Hk3 Hlx Hpcal1 Iars1 Ier3ip1 Ifi30 Igf1 Igsf6 Incenp Inip Insyn2b Irf2 Isg20l2 Isoc1 Itga5 Kcnk6 Kctd11 Klf2 Klhl20 Lbr Lfng Lgals1 Lgals3 Lilrb4b
Lipa Lpxn Lrrc27 Ly9 Bap1 Mcl1 Mcm4 Mcm5 Mdfic Metrnl Mfsd12 Mis12 Mmp12 Mndal Mrps27 Ms4a7 Msr1 Psap Mthfd2 Myo1f Myo1g Nagk Naglu Nagpa Niban2
Nkiras2 Nob1 Npc1 Nup54 Nup62 P2ry6 Pacc1 Pcna Pdcd10 Pf4 Pfkfb1 Piezo1 Pigz Pip5k1c Pirb Pkib Pla2g4a Plek Plekho2 Plin3 Plk1 Plk2 Plk3 Plp2 Pold3
Ppm1h Ppp1r3b Preb Prkcd Prr13 Prrg1 Tep1 Pwwp2b Pmp22 Rab14 Rab8b Rad50 Rars1 Rasgef1b Rbms1 Rcbtb1 Rcc1 Rce1 Rftn1 Rgs1 Rgs19 Rhbdf2 Riok3 Rnasel Rnf135
Rpl10 Rpl10-ps1 Scpep1 Sdcbp Sec14l1 Serpinb6a Serpinb6b Sgk3 Slc15a3 Slc29a1 Slc38a12 Slc45a3 Slc66a3 Slfn2 Smc5 Smc6 Smpdl3a Snx24 Snx7 Snx8 Sptssa Stard8 Stat6 Sting1 Supt20
Taf5l Tagln2 Tbxas1 Tcea1 Tes Tgfb1 Themis2 Tlr4 Tmem106a Tmem19 Tmem273 Topbp1 Tpr Traf5 Traf7 Trpv2 Tsc22d3 Tspan33 Ttc17 Ube2e3 Ust Vav3 Wdhd1 Zranb3 Zw10

Down-regulated or lower (250):
Prnp Ncan Nrcam Mt2 Sorl1 Igsf1 GM15662 Dock7 Actr3b Egr1 Mpzl3 Gpm6b Aqp4 Agrn Tnrc6b Myo10 Ddah1 Haghl Plpp1 Rhbdl3 Wwc1 Tjp1 Tubb2b Sipa1l2 Mlc1
Sntg2 Ank Ripor2 Plvap Syt11 Prkag2 Gca Btbd17 Mfap3l Hs3st3b1 S100a16 Igfbp3 Gdi1 Abcc12 Gm16867 Slc5a3 Socs3 Tspan9 Scd1 Htra1 Cfap418 Ephb3 Cdh2 Ssbp2 Dpf1
Tmem151a Slc18b1 Scrn1 Fbrsl1 Dhrs1 Snta1 Fgfrl1 Camsap2 Gstm1 Cdc42ep4 Ift57 Rln1 Ptn Rab34 Btbd8 Arx Fscn1 Bmp1 Dlg5 Mvk Gpc5 Id3 Cask Ntrk2 Dync2i2
Ifit2 Bex2 Stmn3 Hdac1 Hs3st3a1 Triqk Chst2 Tapt1 Tnfrsf12a Uchl1 Aldh1a7 Kif1b Hk1 Fbxo2 Igfbp5 Pls1 Ptk2 Met Garem2 Ctxnd1 Gm20458 Myh10 Gpcpd1 Dmpk Igfbp2
Ehd3 Nsmf Mt1 Kremen1 Scd2 Pfkm Tubb2a Fgfr2 Sox3 Pgap4 Jag2 Chsy1 Emid1 Ntm Chrdl1 Cd24a F3 Paqr8 Hspb6 Cry2 Tnc Tia1 Col8a2 Cpe Atoh8
Usp2 Metrn Pea15a Ctnnbip1 Mt3 Tmem44 Net1 Gabbr2 A2m Lpin3 Pter Adcy1 Nid2 Entpd2 Trim46 Vwa3b Npas2 Lmcd1 Prdx6 Fam107b Zdhhc24 Stk32a Clu Ank2 Tmem47
Slco3a1 Selenow Sall1 Lmo7 Ndn Rab33b Prss23 Hspb8 Map1lc3a Limch1 Nrbp2 Tnr Ptprf Kifc2 Gfap Synpo Slc38a3 Ttll7 Aldh1a1 Rnd1 Nsg2 Abi2 Pbxip1 Klhdc8b Bckdha
Fads2 Serpinb1a Oaz2 Qki Aldoc Slc16a1 Slco4a1 Efs Akr1c12 Omd Cers1 Adamts5 Adamts1 Cxxc4 Sall3 Bmpr1a Pcdhgc5 Ldhb Phka1 Ifit3 Ctnnal1 Heg1 Add3 Shroom2 Depdc5 Clcf1
Atp1b2 Tuba1a Poldip2 Pink1 Jam2 Gabra4 Prdm2 Scg2 Kazn Gja1 Fmod Rlbp1 Shisa4 Myl9 Afdn Hbegf Rtn1 Fhl1 Serpinf1 Ngef Wwtr1 Clvs2 Ubxn7 Slc25a33 Slc1a3
Plcd3 Nos1ap Rgs7 Eepd1 Ckb Susd2 Aff3 Chpf Daam1 Akr1c18 Fabp7 Tmem63b Reep2 Ddr1 Slc22a17 Nebl Extl2 Sidt2 Sox4 Dyrk1a Atp1b1 Dkk2 Aacs Bcan

Gene list: Trem2 Anti-Inflammatory Suppressed Pro-Inflammatory GSE157891 3
Study: GSE157891
